Organism: Mus musculus
Source: Enrichr library RNAseq Automatic GEO Signatures Mouse
Set type: genes differentially expressed between conditions of a GEO RNA-seq study

Up-regulated or higher (250):
Relt, Gm37388, Gm29609, Plxdc1, Grk5, Arhgef19, Stk25, Lmod1, Zfp948, Ucp2, Sppl2b, Stox2, Clcn2, Dnah1, Zfp169, Gm6580, Shisa2, Mapk8ip3, Tmem138, Zfp422, Nr1d1, Klf15, Cirsr, Map3k6, Fam76b,
Ddah1, Rpsa-ps10, Pask, Wnt3a, Gm13241, C2cd2, Acot9, Dpysl4, Dohh, Gm5845, Alox5, Prrt2, Smad7, Nsun6, Phf21b, Gm8454, Spata7, Gm29763, Ssh3, Ubr2, Plec, Nkx3-1, Tmem74, Tmem198b, Pdzd8,
Radil, Wdr90, Col7a1, Gm15042, Rbm3, Asphd1, Arhgap30, Gm16270, Grhl2, Grin2b, Bend7, Actn3, Zfp438, Tssk2, Gm7977, Flt3, Gm15238, Rdh13, Hus1, Gm16209, Actbl2, Irgq, Plxna2, Pde5a, Per1,
Pax2, Fam98c, Ankrd11, Coro1a, Sec23ip, Clmp, Taf4b, Pcyt2, Fbxo30, Cmip, Faxc, Acsm2, Gm14766, Susd4, Zdhhc21, Chdh, Sox21, Celsr3, Dgke, Sec31b, Golga7, Lpxn, Nxt2, Gm9260, Gnal,
Cntnap3, Als2cl, Mcl1, BC037034, Prr5l, Abhd17a, Gpr27, Immp2l, Rom1, Mc1r, Ptcd1, Mfap3l, Fbxo34, S2bpcox16, Adora1, Slc29a3, Hs3st4, Pcca, Mideas, Mccc1, Nfic, Fgfr4, Plekhh3, Fbxo5, Syne3,
Flcn, Col4a4, Cpeb2, Pcnx3, Mafa, Hoxc13, Tbx3, Gm14245, Tecta, Sertad4, Gcnt1, Mef2c, Rps6kl1, Syn2, P3h2, Gbp5, Cep44, Zfp583, Gm6352, Myod1, Ppfia3, Klhl26, Snap25, Gm12700, Nktr,
Ttll3, Rpl17-ps9, Uap1l1, Trmt13, Slc35f3, Cbfa2t2, Bhlhe40, Stra6l, Dnah6, Hoxd4, Cbfa2t3, Hdac7, Nacc2, Stap1, Mylk4, Fam193a, Peg12, Lman2l, Gm7405, H2-T13, Gm29808, Map3k14, Pgs1, Gm7190, Tnfaip3,
Rgs7, Git1, Foxl2, Rflnb, Uaca, Scrib, Hey2, E4f1, Gm13597, Klf5, Rfk, Hpse, Bsn, Pitpnm3, Slc18a2, Actrt3, Ss18l1, L3mbtl1, Pkd1, Klhl2, Gemin8, Trmt5, 2210017I01Rik, Dusp19, Efhd1,
Cdh24, Ppfia4, Tmem120b, Hsf4, Alkbh5, Lims2, Ccdc85c, Nol4, Cxcl12, Spsb3, Gm17808, Rffl, Adamts20, Dcp1b, Pgbd5, H2bc26, Gm37981, Trps1, Ikbke, Dclk2, Irs1, Tmc7, Gm14240, Bloc1s2, Acad12,
Phf13, Gm9847, Slc75a1, Rasgef1a, Trnp1, Pgam2, Zfp882, Zfp764, Zcchc14, Trim71, Dnase1l3, Pcsk1n, Ro60, Fbxo45, Rpl35-ps1, P3h4, Rpl17-ps5, Dennd6b, Spef2, Cfap126, Rbms2, Eif1ax, Gm10638, Grhl1, Dgkz

Down-regulated or lower (250):
1600012H06Rik, 1700025G04Rik, Abhd11, Acad10, Adora2b, Adss1, Aldh3a2, Ankrd9, Ano10, Anxa5, Ap1s1, Ap3m1-ps, Arhgef5, Arsi, Art5, Asah2, Atl1, Atp1b2, B3galt1, Bgn, Btbd6, Camk2a, Camkv, Capg, Carmil1,
Cbs, Ccdc122, Ccdc184, Ccdc88b, Ccdc91, Ccnb2, Cdcp1, Cdk4, Cep20, Cfap418, Cgas, Cnfn, Crip2, Crip3, Cyp2d11, Cyth1, Dema1, Dipk1a, Dnah10, Dnajb9, Dnal1, Dph3b-ps, Dpp4, Dram2, Echdc2,
Egflam, Eif2ak1, Entpd2, Nbl1, Etv5, Eva1b, Fam13a, Fam50b, Fbxo9, Fgf7, Fggy, Ficd, Fis1, Foxa2, Gap43, Gdi2, Gfi1b, Gin1, Gins3, Gm10136, Gm11540, Gm11854, Gm12021, Gm12387, Gm12586,
Gm12728, Gm13077, Gm13136, Gm13194, Gm13408, Gm13437, Gm13651, Gm14143, Gm14277, Gm14562, Gm15358, Gm15379, Gm15497, Gm15604, Gm16394, Gm16589, GM17349, Gm18547, Gm18699, Gm20379, Gm20432, Gm2810, Gm4217, Gm5402, Gm5692,
Gm5829, Gm6162, Gm6741, Gm6767, Gm7158, Gm7241, Gm7493, Gm8902, Gm9227, Gm9359, Golt1b, Gpr3, Grcc10, Gstm2, H2-Q2, H2bc27, Hapln3, Haus4, Herpud1, Hexb, Higd1a, Hoxa7, Ift46, Il11ra1, Inhbe,
Ipmk, Irf8, Iscu, Isy1, Itga7, Katna1, Katnal2, Klc4, Lhx2, Lima1, Lmcd1, Macrod2, Map2k5, Map2k6, Mastl, Med21, Mei1, Meis1, Micu2, Mlh1, Mmachc, Mok, Mrpl58, Msl3, Msrb1,
Mt3, Myh7, Myl6, Myl6b, Ncbp2, Nck1, Necab1, Nhsl2, Nlk-ps1, Nxph3, Orc3, Ovca2, P4hb, Pcbp3, Pcdha8, Pdlim4, Pgap2, Pink1, Plin2, Plpp5, Polr1d, Pparg, Ppie, Prkcb, Prps1l3,
Ptcd3, Ptx3, Pxmp2, Rab39b, Rab4a, Ranbp2-ps1, Rasgef1c, Rbfox3, Rbm47, Ret, Rgs2, Riox1, RP23-120M17.1, RP23-129K15.1, RP23-139E6.1, RP23-478B10.1, Rpl17-ps4, Rpl19-ps12, Rpl30, Rpl9, Rplp1, Rpp25, Rps15-ps2, Rps2-ps10, S100pbp,
Sat1, Scfd2, Sec14l2, Serpinb6a, Sfn, Sh3gl2, Sirt2, Sirt3, Ska2, Slc35e3, Slc44a3, Snai1, Snapin, Snx3, Spc25, Sptbn4, Sptlc1, Stk38l, Svbp, Synj2bp, Syt17, Tac1, Taf7, Tbc1d7, Tbccd1,
Tenm2, Terf2, Tfdp2, Thbs2, Tirap, Tmem171, Tpd52l1, Trappc6b, Trim29, Tshz1, Ttc39b, Tuba1c, Ubl7, Wdr5b, Zcchc17, Zfp595, Zfp748, Zfp773, Zfp84, Zfp850, Zfp932, Zfp937, Zhx2, Zpr1, Zranb3

Gene set: Evolutionary Molecular Characterization Enriched GSE134920 1
Study: GSE134920
